Nimesulide_LS 180
Homo sapiens, Harmonizome dataset Tahoe Therapeutics Tahoe 100M Perturbation Atlas

Nimesulide perturbation in LS 180 cell line (Tahoe Therapeutics)

Set type: drug perturbation
Association: gene-drug perturbation associations by differential expression of gene following drug perturbation
Measurement: gene expression by RNA-seq

Increased expression (100):
GAPDH FTH1 RPS6 NDRG1 GOLGA4 FAM13A EIF1 RPL35A RPL17-C18orf32 RPS2 MDM2 RPL11 EREG AREG TXNIP GFPT1 RPL34 ESYT2 GDF15 TPT1 RPL12 RPL7 RPL32 PPIA RPS8
RBM39 S100P RPS19 MON2 RAB1A SETD5 ATF4 RPS12 GARS1 RPL28 RPL37A MUC6 RPL36 P4HA1 PTPRR RPLP0 NAMPT ZNF292 AP3B1 RPS29 DDIT4 TRA2A FTL RNF145 KMT2E
MXI1 RPS13 RPS23 ETS2 NUPR1 MED13L RPS14 RPL21 RPS27 RPS3 LMAN1 ERO1A SEC31A WASF2 MBNL2 TAF1D HERPUD1 SELENOF SFXN1 RPL8 S100A9 ISG15 RBPJ DERA TNFRSF10B
UBE2B RAB5A PIK3C2A COPB1 NCOR1 MINDY2 NUP58 BHLHE40 TXNRD1 PPP2R2A SRP54 AGR2 FNDC3A PNN ARHGAP29 DNAJC3 YME1L1 RSL1D1 NKTR ESRP1 TFG SEC24D FNDC3B IBTK KDM2A

Decreased expression (100):
PTMA, KRT18, TMSB10, LOC112694756, CEMIP, SLC12A2, ATP1B1, EEF2, KRT8, HSP90B1, HSP90AB1, SPTBN1, FAT1, PKM, LDHA, AHNAK, PIGR, ENO1, NPSR1, NALF1, MYH9, UBC, HSP90AA1, SLC2A1, GMDS,
APP, RPS27A, MYO1E, ITGA6, ITPR2, HNRNPA2B1, RPL4, GRIN2B, DSPP, HSPA5, CALR, KRT19, ASPH, HNRNPU, HNRNPA1, TPM4, LOC102724023, PCBP2, POTEF, ACTN4, FHIT, TSC22D1, SPTAN1, CD55, CANX,
EPCAM, S100A6, ALCAM, MYL6, SRRM2, AGAP1, PTPRK, SCD, PSD3, GPHN, ANXA2, SOX4, EIF4A1, PGK1, DYNC1H1, RPL3, PDIA4, SFPQ, GREB1L, TMSB4X, EPHB2, EZR, MYH14, SMYD3, LPP,
HMGB2, CCSER1, LMO7, LRBA, DIAPH2, SAMD5, ZBTB20, PITPNC1, ROCK2, BCAT1, PRKDC, EIF4A2, PTPRG, ZFP36L2, CCND1, PDE4D, SOX9, HNRNPM, PARD3B, PLEC, ANXA11, IMMP2L, DDX5, IGF1R, FOS
